Gene list: BRD-A68009927_-666_HT29_6.0_h_10.0_um
Species: Homo sapiens
Database: Harmonizome dataset LINCS L1000 CMAP Signatures of Differentially Expressed Genes for Small Molecules
Set type: small molecule perturbation
Association: gene-small molecule associations by differential expression of gene following small molecule perturbation
Measurement: gene expression by L1000 assay

Increased expression (77):
RPS4Y1, CILP, CHI3L1, DPP4, EXPH5, TWF1, EGFL6, PGK1, CADM1, PRKCI, CEP15, THBS2, COL11A1, FGA, SLC25A20, PLS3, ESRP1, UGP2, BEX3, TNNC1, SPARC, FGG, ISG15, MYO1B, BEX4,
AIDA, RSAD2, CHMP5, IGFBP7, TUBA1A, CXADR, THY1, MAN1A1, SERPINF1, MX1, PBX3, TMEM158, HLA-DQA1, ADD3, IDH2, DCN, ACTR2, COL1A2, RARRES2, RCAN2, TIMP3, SDC2, MAOA, DPYSL3, GNG10,
ENPP1, AEBP1, L1CAM, ACKR3, IFIT1, STS, ALDH5A1, LRRC15, ACADM, CLIC5, IFI6, INA, IFT57, TMSB15A, CRYZ, CDH1, 1060P11.3, CLIC4, COL8A2, LUM, GLO1, ZNF532, DYNLT3, VNN1, DDX60,
UGT2B17, RUBCNL

Decreased expression (160):
ABCF3, ACTN1, ADNP, ADO, AHNAK, AKAP12, AQP3, ARGLU1, ARHGEF2, ARL4A, AURKA, BAG5, BASP1, BLCAP, BMP2, BRD4, CCNA2, CCNF, CD58, CDC20, CDC25B, CDC42EP3, CDC42EP4, CDC42SE1, CDCA4,
CDKN1B, CDR2, CEBPA, CEBPB, CHD1, CHD7, CHERP, CNOT4, CSNK1D, CST3, CXCL1, DBF4, DCLK1, DDX39A, DKK1, DNAJB1, DUSP14, DUSP4, DUSP5, DUSP6, DYRK1A, EFHD2, EFNB2, EHD1, ELANE,
EZH2, FHL2, FNDC3B, FOSL1, FOXJ3, FOXO1, FOXO3, FZD7, GABRP, GATA2, GEMIN4, GOSR1, GRWD1, HES1, HMOX1, HOMER1, IER2, IER3, INPP1, INTS6, ISG20L2, JADE2, JMJD6, JUND, KEAP1,
KLF4, KRT7, LIPG, LSG1, LTF, MAFF, MARCKS, MCL1, MMP7, MSL2, MTF2, MYC, NCK1, NET1, NFKBIA, NOP16, NOP56, NPY1R, NR2F2, NRIP1, NXT1, PARP2, PDS5B, PFKP, PHLDA1,
PIK3R1, PLK1, POU2AF1, PPARG, PPP1R12A, PROM1, PTGS2, RARRES1, RBM15, RGS2, RHOB, RNF139, RPL36, RPL37A, RRS1, S100P, SACS, SAV1, SCAF8, SCAND1, SCGB2A2, SERPINB5, SFRP1, SLC20A1, SLC52A2,
SLC61A1, SLC6A14, SMAD3, SMAD7, SOX9, SPRY2, SUV39H1, TACSTD2, TBX3, TCN1, TENT5A, TFF1, TGFBR3, TIMM9, TIPARP, TLE1, TM4SF1, TNPO1, TSC22D2, TXLNA, UBAP2L, UBE2S, USP22, USP3, VEZF1,
VPS37B, WDR43, WEE1, WIPF2, WSB1, XBP1, YTHDF1, ZFP36L1, ZFP36L2, ZYX
